Chlamydia pneumoniae_mouse_ANA-1 macrophage cells_GDS2651_microbe:167
Mus musculus, Enrichr library Microbe Perturbations from GEO

Study: GDS2651
Set type: genes differentially expressed after infection
Resource: http://www.ncbi.nlm.nih.gov/geo/

Up-regulated or higher (382):
Rpl8, Lcp1, Tbrg1, Rrbp1, Utp4, Cmpk1, Pfkp, App, Anxa2, Arhgef1, Hspa5, Gk, Ppp3r1, Gtpbp4, Slc25a25, Ptpn6, Cxcl2, Lilrb4a, Npm1, Uck2, Rpl3, Junb, AI503316, Arf1, Txnrd3,
Snrpe, Cstf2, Rrs1, Ifi35, Nab1, Jund, Nfe2l2, Nfkbia, Pno1, Ccl4, Slc4a7, Psmb6, Abhd5, Timm23, Psma6, Ebi3, Ptp4a1, Srm, Prdx1, Pycr2, Actg1, Ctps1, Iars1, Tmsb4x, Impdh1,
Capza1, Plpp1, Atp6v1b2, Erh, Rtn4, Rars1, Rps6, Rhoc, Atf3, Hp, Pak2, Sdc4, Ptma, Nup62, Hnrnpm, Tdg, Psmb7, Bcl3, Ccl7, Icam1, Septin7, Morf4l2, Eid1, Hk2, Clic4,
Rraga, Tpm4, Ell2, Hcls1, Stk10, Mpeg1, Hsp90aa1, Hif1a, Gar1, Slpi, Fth1, Cebpb, Rbm8a, Lpl, Ccl9, Cul1, Kmt5a, Arpc2, H2-Q7, Ppm1g, Slc20a1, Tnf, Ran, Zfp36, Mir686,
Spata13, Psat1, Cbfb, ADSS, Azin1, Apbb1ip, Ehd1, Psmc6, Cox17, Skic8, Anxa5, Susd6, Rragc, Mrpl52, Tsr1, Impdh2, Hprt1, Nfe2l1, Rps15a, Elavl1, Pnp, Herpud1, Ywhag, Bcl2a1d, Eif3d,
Timm17a, Phb2, Srsf6, Eif3c, Cd74, Etf1, Nfkb1, Igf1, Rbm17, Ssrp1, Lilrb4b, Clec4d, Eif2s1, Gys1, Ccl3, Esd, Anp32b, Rap1gds1, Dnttip2, GM19558, Larp1, Hmox1, Cyfip1, Fcgr2b, Cebpd,
Pim3, Plaur, Plk2, Socs3, Ddx21, Gars1, Pum3, Stk40, Glrx, Rps2, Strap, Alas1, Chordc1, Sypl1, Slc11a1, Lyz2, Eif1, Eif6, Igf2bp2, Rsl24d1, Rnf19b, Pou2f2, Cd14, H3f3a, Ets2,
Prdx5, Tgfb1, Rsl1d1, Cd47, Tnfrsf1b, Tpi1, Cd52, B2m, Rpl27a, Psma4, Dnaaf10, Mcl1, Hsph1, Ptgs2, Hspa8, Saa3, Pcbp2, Ctsz, Abr, Serp1, Gorasp2, Sqstm1, Rbpj, GM19286, Psmd6,
Rbm3, Ybx3, Eif3j1, Marcksl1, Sema4d, Vasp, Sec13, Slfn2, Asns, Mthfs, Ncf4, Manf, Abcc1, Arf4, Cdca7, Ncf1, Ctnnb1, Pkm, Surf4, Ube2n, Med22, Morf4l1, Tnfaip2, Ifitm3, Ifrd2,
Txnrd1, Basp1, Ddx39b, Grb2, Hsp90ab1, Crlf3, Rac2, Psmd7, Cltc, Mapk6, Bud31, Rbbp7, Gsr, Slc11a2, Pfdn2, Aars1, Lars1, Mthfd2, Rrp9, Wdr1, Atf4, Spi1, Fasn, Spp1, Ikbke,
Gnai3, Hsp90b1, H2-K1, Psmb5, Sec61a1, Anxa3, Nucleolin, Pfkl, Dusp2, Dcun1d5, Pim1, Ddx18, Hspd1, Tnip1, Cct7, Tmem176a, Tmod3, Eif2s3x, Vmp1, Usp1, Atp1b3, H2-D1, Ssr3, Rbfox2, Selenot,
Lmo4, Rnf149, Stx12, Psma3, Ifrd1, Psma2, Snu13, Ywhaz, Gng5, Msn, Hsd17b12, Srsf2, Lcp2, Txn1, Rpl22l1, Smad2, Slc31a1, Actr3, Myadm, Mogs, Eef1a1, Banf1, Tcof1, Jmjd6, H3f3b,
Sf3a3, Tars1, Cfl1, Nfkbib, Snd1, Acod1, Slc3a2, Fkbp1a, Myo1d, Hars1, Abracl, Ier3, Trp53, Rpl7, Coro1c, Litaf, Ifi211, Tmem176b, Emg1, Cpd, Il1rn, Abcf1, Cited2, Calm1, Fam20c,
Itgb1, Tubb6, Bri3, Odc1, Aimp1, Hck, Atp6v0c, Skap2, Gspt1, Prelid3b, Lrrc59, Trnt1, Usp10, Psme3, Slc35b1, Bcap29, Psmc2, Atp6v0b, Hspa9, Slc7a5, Aldoa, Copa, Adrm1, Btf3, Rcc1,
Imp4, Pgk1, Tmed2, Degs1, Ldlr, Capza2, Acly, Sinhcaf, Wsb1, Adgre1, B3gnt2, Dr1, Gpr137b, Sec61g, Gclm, Cybb, Ero1a, Mapkapk2, Slc2a1, Slc25a4, Nucks1, Ccl5, Bcat1, Tmed7, Mat2a,
Sod2, Ccl2, Vbp1, Hnrnph1, Rpl10, Cct4, Prmt1

Down-regulated or lower (218):
Timm13, Rpl18, Eif3k, Rpl41, Mfge8, Gnai2, Psap, Itgb5, Nt5dc2, C1qb, Rnaseh2c, Pold2, Usf2, Mrpl51, Ctsb, Ncbp2as2, Stmn1, Rps27rt, Ptpa, C1qa, Cxxc1, Laptm5, Acaa2, Shkbp1, Inpp4a,
Xpr1, Smdt1, Rplp1, Snrpd2, Ptov1, Ly6e, Grcc10, Dpm3, Atp5f1e, Cox7c, Tubb5, Tuba1b, Dab2, Ptms, Dctpp1, Ifi30, Ctdsp2, Myo1f, Rpl19, Psmg4, Gm6570, Epn1, Hgs, Ftl1-ps2, Atp5po,
Fxyd5, Chd4, Ldha, Uhrf1, C1qc, Foxo3, Tmsb10, Rps23, Zc3h3, Tspo, Sod1, Rpl28, Sprr1b, Rps7, Rps3a1, Emp1, Ndufb8, Rpl13, Atp13a2, Rpl34, H2ac6, Tmem160, Ehmt2, Comt, Tk1,
Lsp1, Gm2a, Rgl2, Lamp1, Lyl1, Ube2l3, Lgals3, Ntpcr, Aamp, Tyrobp, Rnh1, Sesn1, Akr1a1, Ctsd, Mbnl1, Itm2b, Abcc3, Snrpb, Tle5, Atox1, Taf10, Ethe1, Ccnb2, Cdc20, Tuba1c,
Nav2, Pkig, Immt, Trpc4ap, Rps18-ps6, Numa1, B4galt1, Prkacb, Tspan4, Tuba1a, Wbp1, Arhgap45, Rps26, Rhoa, Uqcr11, Apobec1, Rps16-ps2, Phka2, Ly6a, Nr1h2, Hcn2, Tspan32, Cdkn1a, Npc2, Stx2,
Pigs, Id2, Smarcc1, Kif23, Bmyc, Id3, Polr2f, Erp29, Msrb1, Ccna2, Mcm5, H2ax, Lmo2, Tradd, Maged1, Slc25a39, Igfbp4, Csnk1g2, Abcd1, Serinc3, Hsd17b11, Vamp8, Ccnf, Ndufs6, Lypla2,
Gas6, Septin9, Ccnd2, Eno1b, S100a6, Angptl2, Hlx, Rxrb, Ptpn18, Rps13, Itm2c, Mafb, Rps5, Rplp0, Oaz1-ps, Mcm7, Eif4a3, Snrp1c-ps2, Cmtm7, Sdhc, Ube2r2, S100a4, Cst3, Rps28, Gm10221,
Apex1, Uqcr10, Cebpa, Ckb, Dync1i1, Mknk2, H1f0, Lmna, Cox6a1, Mrps12, Emp3, Ctsa, Uqcrq, Vegfb, Sdhd, Snx2, Rac1, Hmgcl, Ahnak, Cox5b, Cd81, Dmpk, Lgals1, Mt1, Arl6ip1,
Lrp1, Ndufa5, Man2b1, Polr2a, Mxd4, Cog6, Rpsa-ps10, Tsc22d4, Gps1, Naxe, Maf1, Erdr1x, Snx9, Atp5if1, LOC67527, Tmem205, Fkbp8, Galnt2
